CPC004 VCAP 24H-l 161982-10.0
Homo sapiens, Enrichr library LINCS L1000 Chem Pert

Set type: genes differentially expressed after treatment with a drug or compound
Resource: https://clue.io/

Up-regulated or higher (12):
CD81, CEP97, GNAT1, IL21R, ANKRD12, NPR2, GABRA6, NR0B2, CYLD, KDM4B, DNAJB4, BIRC5

Down-regulated or lower (7):
- AGL (amylo-alpha-1,6-glucosidase and 4-alpha-glucanotransferase)
- ASIC3 (acid sensing ion channel subunit 3)
- ATF7IP (activating transcription factor 7 interacting protein)
- DDX27 (DEAD-box helicase 27)
- GOLPH3L (golgi phosphoprotein 3 like)
- GRN (granulin precursor)
- HACD3 (3-hydroxyacyl-CoA dehydratase 3)
